LJP006 LNCAP 24H-A443654-0.12
Homo sapiens, Enrichr library LINCS L1000 Chem Pert

Set type: genes differentially expressed after treatment with a drug or compound
Resource: https://clue.io/

Up-regulated or higher (91):
WSB1 EMX2 ALDH1A1 DIXDC1 DUSP2 PEG10 TXNIP TENT5A ZNF266 KDM3A PDGFD GRN CDC42EP3 NPC1 RGS5 OXTR PNISR NOSIP MFAP5 RBP1 MID1 ENO2 SELENBP1 CAPRIN2 SRSF5
GOLGA8A NEFL BTG2 E2F2 OGN TUBA1A RBM6 SNAP25 LGALS8 P4HTM CHI3L1 SPATA20 PLBD1 RPL31 CTSH H2BC5 AKR1C3 SESN1 ENPP2 ITGA7 ANKRD36B SEMA4C ECHDC2 MMP7 DCLK1
OGT RAB40B IP6K2 ID4 SEZ6L2 TIAM1 OBSL1 RNASE1 GOLGA8B ZNF91 CRYAB GATA2 PTGS2 RSRP1 LTF RBM39 HPGD TGFBR3 ZFP36L2 TMEM259 NID1 COXFA4L2 HBP1 ARID4B SELENOP
GNA15 BNIP3L DAPK1 IGFBP3 NDRG1 CDK19 TLE1 LAMB2 CHGB FBXL12 LAMA3 FRZB PNRC1 CTSF CXCL14 TFAP2B

Down-regulated or lower (86):
- PHKB (phosphorylase kinase regulatory subunit beta)
- NID2 (nidogen 2)
- ANXA3 (annexin A3)
- CCNA2 (cyclin A2)
- KRT23 (keratin 23)
- MYBL2 (MYB proto-oncogene like 2)
- NQO1 (NAD(P)H quinone dehydrogenase 1)
- THBS1 (thrombospondin 1)
- KRT19 (keratin 19)
- WASHC4 (WASH complex subunit 4)
- SERPINA3 (serpin family A member 3)
- GNG11 (G protein subunit gamma 11)
- SPAG4 (sperm associated antigen 4)
- NGRN (neugrin, neurite outgrowth associated)
- GALE (UDP-galactose-4-epimerase)
- ELOVL6 (ELOVL fatty acid elongase 6)
- BACE2 (beta-secretase 2)
- CENPU (centromere protein U)
- EVI2B (ecotropic viral integration site 2B)
- PALLD (palladin, cytoskeletal associated protein)
- ATAD2 (ATPase family AAA domain containing 2)
- RGS1 (regulator of G protein signaling 1)
- ENOPH1 (enolase-phosphatase 1)
- IDH2 (isocitrate dehydrogenase (NADP(+)) 2)
- EIF4EBP1 (eukaryotic translation initiation factor 4E binding protein 1)
- SLC7A5 (solute carrier family 7 member 5)
- GLRX2 (glutaredoxin 2)
- NANS (N-acetylneuraminate synthase)
- COTL1 (coactosin like F-actin binding protein 1)
- CCL5 (C-C motif chemokine ligand 5)
- TRPM4 (transient receptor potential cation channel subfamily M member 4)
- ACAT2 (acetyl-CoA acetyltransferase 2)
- NUDT21 (nudix hydrolase 21)
- MRPS16 (mitochondrial ribosomal protein S16)
- CSGALNACT1 (chondroitin sulfate N-acetylgalactosaminyltransferase 1)
- STC2 (stanniocalcin 2)
- MICAL2 (microtubule associated monooxygenase, calponin and LIM domain containing 2)
- PLAU (plasminogen activator, urokinase)
- KLK11 (kallikrein related peptidase 11)
- KRT18 (keratin 18)
- STAMBP (STAM binding protein)
- ALDH1A3 (aldehyde dehydrogenase 1 family member A3)
- GINS1 (GINS complex subunit 1)
- DLAT (dihydrolipoamide S-acetyltransferase)
- GABBR2 (gamma-aminobutyric acid type B receptor subunit 2)
- MCM10 (minichromosome maintenance 10 replication initiation factor)
- EIF5A (eukaryotic translation initiation factor 5A)
- FXYD3 (FXYD domain containing ion transport regulator 3)
- CD24 (CD24 molecule)
- PBK (PDZ binding kinase)
- NUP93 (nucleoporin 93)
- ITGB5 (integrin subunit beta 5)
- NFIB (nuclear factor I B)
- TFAP2A (transcription factor AP-2 alpha)
- MELK (maternal embryonic leucine zipper kinase)
- HOMER2 (homer scaffold protein 2)
- WSB2 (WD repeat and SOCS box containing 2)
- FN1 (fibronectin 1)
- TRIM14 (tripartite motif containing 14)
- S100P (S100 calcium binding protein P)
- NUP155 (nucleoporin 155)
- TMEM100 (transmembrane protein 100)
- ANXA1 (annexin A1)
- GINS2 (GINS complex subunit 2)
- ATF5 (activating transcription factor 5)
- EMP1 (epithelial membrane protein 1)
- THAP11 (THAP domain containing 11)
- MOCOS (molybdenum cofactor sulfurase)
- GSE1 (Gse1 coiled-coil protein)
- S100A10 (S100 calcium binding protein A10)
- PHGDH (phosphoglycerate dehydrogenase)
- SNX10 (sorting nexin 10)
- COQ2 (coenzyme Q2, polyprenyltransferase)
- DSP (desmoplakin)
- SLC38A1 (solute carrier family 38 member 1)
- NIBAN1 (niban apoptosis regulator 1)
- ABL1 (ABL proto-oncogene 1, non-receptor tyrosine kinase)
- SFN (stratifin)
- ETV1 (ETS variant transcription factor 1)
- SOX9 (SRY-box transcription factor 9)
- CILP (cartilage intermediate layer protein)
- ROBO1 (roundabout guidance receptor 1)
- COL11A1 (collagen type XI alpha 1 chain)
- CENPN (centromere protein N)
- PHLDA1 (pleckstrin homology like domain family A member 1)
- COL10A1 (collagen type X alpha 1 chain)
